Organism: Homo sapiens
Source: Enrichr library Aging Perturbations from GEO
Set type: genes differentially expressed between older and younger samples
Resource: http://www.ncbi.nlm.nih.gov/geo/

Up-regulated or higher (218):
EXOSC3, LINC00593, OSTM1, SCAMP1-AS1, CLU, ALG10, CCR1, ANKRD27, TEX9, ABCA1, NCF4, DSG4, LINC00112, LOC727799, KRT12, CORO2A, MCCC2, CIAPIN1, HLA-C, KIFC3, CAV3, VKORC1, PVR, DSC2, LOC257396,
MMP19, WDR44, DNAJB2, IRAK1, PLRG1, MMP24, PPID, PPIF, NPVF, PIK3IP1, PF4V1, PSMA3-AS1, POU2F1, LY6E, ERN1, DDX60L, LOC100129029, FAM135B, RPL23AP53, LOC101926940, CT55, ISG15, SLC35E3, SCAF4, KRTAP4-11,
SLC45A1, DEPTOR, MAGEB3, SOX7, TCEAL4, LRRC3, SIGLEC15, ATP2B4, UGP2, CFLAR, RHBDF1, WIZ, LEPROT, RDH11, SMURF2, SIAH1, PRRC2A, APPL2, PRKAG1, LINC00635, TTR, LAMA5, PRKDC, BCL2L15, LOC100507577,
RGL2, PRSS1, TMEM151B, CALN1, ELK3, INMT-MINDY4, ADGRG1, MMEL1, CLDN11, COL9A1, LGI1, ATXN10, DYNC2LI1, ATRN, RCL1, SNAPC5, PPY, TNFRSF10A, PPARD, IL2, HNRNPA3P1, EPHB3, ABCA12, NPAS1, LOC101929181,
USP11, POC5, ARMS2, RTF1, GPR63, MRPS9, LOC100653005, LOC340184, GPR101, OPRM1, PHLDA1, RAD54L2, HIPK2, TUBB6, IRF8, COL4A2-AS1, HNRNPA1, PRKACB, SBF1, GJA5, CABS1, SREBF2, PRIM2, FRMD4A, ANKS1B,
PYROXD2, FLJ22184, CNN1, DNAJA2, RPS3, CEP57, MED26, TRAF2, BRF2, LOC728084, ZKSCAN1, RILPL2, NIF3L1, COP1, LGSN, IFITM1, FN1, GOLGA2P2Y, EPHA8, ATE1, EYA2, IRAK2, LINC00965, SIRAL2, GZMA,
DDAH1, LOC154872, MRPL45, TPRX1, NRP2, ADAMTS8, CFB, ARHGEF40, IFITM4P, MID2, PAPPA-AS2, SCYL3, PES1, STUB1, DYNC1H1, CIMAP1B, RPL35, SLC1A4, SLC13A1, CYP21A2, PKN1, GTF2F2, GSK3A, CXCL8, CCT5,
H2BC11, RNF43, HTR2A-AS1, MYL12A, LOC285762, AQP4, AGBL1, RPL35A, HLA-F, GALNT8, NUP210, LOC101929541, RAB12, CEP95, PKD1L2, NCLN, CDK17, ZDHHC7, MTM1, WIPF3, CFHR4, HTATSF1P2, NOP9, PFKFB4, BTRC,
GABRQ, HEBP1, NAPA-AS1, DELE1, MON1A, LOC100130458, COMP, LOC101929572, CAP2, LZIC, SLC26A1, ACOT8, SUB1, MFSD12, ZBED8L, CCDC88A, HLA-J, SLC52A2

Down-regulated or lower (382):
ABCA4 ABHD3 ACKR4 ACTL8 ACTR8 ADAM22 ADCK2 ADHFE1 ADM2 AFM AGT AHRR AIFM1 ALDH1L1-AS2 ALKBH3-AS1 AMOT ANP32B ANXA2 ANXA9 AP2S1 AP4E1 APOL6 ARHGAP12 ARNT2 ARRB1
ASAP1 ATAD5 ATP5F1E ATP5MC2 ATP5MF-PTCD1 ATP5MGL ATP5PO BBS10 BCAS3 BLTP1 BMF BOC C12orf57 C18ORF21 C20orf96 C6orf120 C8orf76 CA3 CACNA1G CACNA1S CBY1 CCDC144CP CCDC42 CCDC80 CCDST
CCL23 CCN2 CCNQ CCR5 CD248 CD63 CDC42SE2 CDKN1A CENPB CEP41 CETN3 CFH CFL1 CHID1 CKAP4 CLTCL1 COLEC12 COPB2 COX6A1 COXFA4 CPAMD8 CPNE3 CXCL17 CXXC5 CYB5R3
CYP4F12 DBI DHRS4-AS1 DHX35 DISP3 DNAH5 DNAJC22 DNM1 DNMT3L DNPH1 DOK4 DPPA5 DYNLL1 EEF1A1 EEF1D EEF1G EFNA5 EIF1 EIF3L ELL ELP5 ERVH48-1 FABP3 FAM222A FAM241B
FBXL9P FBXO21 FBXO24 FKBP2 FMNL3 FNIP1 FOXI2 FOXQ1 FRMD6 FRMD8 FTH1 FXYD2 FZD2 GABRA6 GAMT GAPDH GATA4 GDF15 GLP1R GLT8D1 GNAT2 GOLGA6A GPX1 H19 H2AC18
HBS1L HIF1A HLA-A HOXC-AS2 HP1BP3 HPSE2 HSD17B7 HSPB1 HSPB7 IFIT2 IFITM2 IFT54 IL19 IL1R1 IQGAP2 IRF2 IRF4 ISL2 ITGAD KCNB1 KCND1 KCNF1 KCNMB4 KDSR KIAA0930
KLHL5 KPNA4 KRT10 KRTAP2-3 KRTAP4-12 KRTAP7-1 KSR1 KXD1 LAMA4 LAMB3 LCE3E LENG1 LGALS1 LINC00339 LINC00537 LINC00662 LINC01560 LINC02915 LMOD1 LOC100128398 LOC100133315 LOC100288152 LOC100507506 LOC101927164 LOC101927243
LOC101927359 LOC101927849 LOC101928298 LOC101928505 LOC101929512 LOC102724691 LOC340017 LOC440117 LOC619427 LOC647070 LOXL3 LSM7 MAMDC2 MAP2K5 MAPT MAX MBTPS1 MEIS1 MFSD8 MIXL1 MKS1 MMAA MOCS1 MRPL53 MRPS27
MRRF MT1F MYL6 MYZAP N4BP1 NDC80 NDE1 NDUFA1 NDUFB6 NETO1 NEUROG1 NFIC NID1 NME2 NRAS NRIP2 NUTF2 NXPH2 OPA3 OR2S2 ORC4 PACSIN2 PAH PALMD PAQR9
PCDHB12 PDCD11 PDE1B PDK3 PERM1 PFN1 PGLYRP2 PNISR PNOC POLR2L POMGNT1 POTEM PPP1R2 PPP2R1A PRDM1 PRDM16-DT PRKAG2-AS1 PRPF39 PRR15L PRR34 PSMB6 PSMC2 PSMG4 PTPN11 RAB4B
RALY RASL11A RASSF5 RBFA RBX1 RCC1 RDH12 REC8 RHBDF2 ROMO1 ROPN1L RPL10A RPL11 RPL13 RPL14 RPL18A RPL19 RPL27 RPL3 RPL32 RPL36A RPL37A RPL39 RPL41 RPL7
RPL8 RPLP1 RPLP2 RPS10 RPS11 RPS13 RPS14 RPS19 RPS25 RPS27 RPS27A RPS27L RPS7 RPSAP15 RPUSD1 RTN4RL1 S100A4 S100A6 SCNN1G SEMA4C SEMG2 SEPTIN11 SERBP1 SF3B6 SFRP5
SHROOM3 SIDT1 SLC1A5 SLC22A11 SLC22A23 SLC25A17 SLC25A18 SLC25A5 SLC35D3 SLC35G1 SLC4A1 SMG1P1 SNHG6 SNRPD2 SNX29P2 SOD1 SPAG11B SPANXN4 SPATA31C2 SPATA45 SPG21 SPINK5 SPMIP5 SPN SPRR2C
SRPX2 STK4 STX11 SUN5 SYNPO TAF3 TAGLN TAPBPL TBC1D1 TCF15 TDRD3 TEK TESK1 TFF3 TGFBR1 TIMM10B TIMP1 TMA7 TMC5 TMEM161B TMEM17 TMEM31 TMSB10 TNFSF8 TOMM7
TPPP2 TRG-AS1 TRIM15 TRIM38 TRIM49 TRNAU1AP TSC2 TSPOAP1-AS1 TTLL11 TUBA1A TUBA1C UBE2J1 UBE2W UNC13C UPK1B UQCRHL USP44 VGLL1 VIM WDR75 WSB1 XAGE1B XXYLT1 YIPF5 ZAP70
ZBTB10 ZBTB46-AS1 ZFP3 ZIC5 ZNF2 ZNF395 ZSCAN32

Gene set: Human fibroblast 27 years vs 89 years GSE15829 aging:350
Study: GSE15829
